Organism: Homo sapiens
Source: Harmonizome dataset NIBR DRUG-seq U2OS MoA Box Gene Expression Profiles
Set type: drug perturbation
Association: gene-drug perturbation associations by differential expression of gene following drug perturbation
Measurement: gene expression by RNA-seq

Increased expression (3):
- COX7C (cytochrome c oxidase subunit 7C)
- RPS15A (ribosomal protein S15a)
- RPL23 (ribosomal protein L23)

Decreased expression (1):
- SLC52A2 (solute carrier family 52 member 2)

Gene set: BB-09-GD09_0.1uM
Dose=0.1uM, Sunitinib targeting PTK2B, RET, FGFR3P1 (Novartis, 5329102)
Link: https://pubchem.ncbi.nlm.nih.gov/compound/5329102
